Organism: Homo sapiens
Source: Enrichr library Sciplex Drug Perturbation Signatures 2025
Set type: genes differentially expressed after treatment with a drug or compound
Resource: https://jaspar.elixir.no/

Up-regulated or higher (499):
MAPK8, TIMM23B, FNBP1, BCAS4, MOB3A, UBE2D3, RPL15, CALN1, APBA2, PRKRIP1, SETD2, GPATCH8, SNX29, LRCH1, NF1, ZNF500, ZNF100, PAXBP1, PAPOLA, PCNT, SMG5, AKAP8L, DNAJC5, FGGY, AQR,
ACTG1, BCAS3, ELAVL1, LARP1B, VARS1, UBN1, ANKLE2, TUBA1B, GNAI3, KIF13A, MKRN3, RPS9, RBM25, CALU, HSP90B1, TEAD1, YWHAQ, GALNT15, HS2ST1, IP6K1, SLC38A2, TMEM192, DDX18, RPS24, ZNF273,
POM121C, KPNA4, MED23, BUB1B, DNM2, ELP4, BFAR, CLASP2, FUBP1, SQSTM1, NONO, TCF12, SSBP2, EPB41L5, RERE, PRPF39, COMMD1, GAB2, INPP4A, TET3, RCOR1, USP4, RAB27B, NUCKS1, ELF2,
FGFR1OP2, MORF4L1, DLG1, ATOSA, CEMIP2, ARHGEF12, ZC3H18, YLPM1, CGGBP1, THSD4, KMT2C, ITGA5, GATAD1, PCDHB16, PFKP, RPL32, CABIN1, JMJD1C, PDLIM5, STXBP5, TRIM56, SIK3, SAR1B, PTPRJ, MKNK1,
AKAP10, RPS7, SOS2, RHOBTB3, MBOAT7, PDE7A, ERP44, HDAC3, RRBP1, SYTL2, NFE2L2, COP1, DNAJC1, GATAD2B, RCSD1, ZMYM5, KTN1, DNMT1, TNRC18, BRWD1, PPP1R12B, CAMTA1, SEL1L3, BPTF, BRD4,
CALR, GSE1, LINS1, TMED9, USP32, RCL1, SEPTIN11, AK1, ARHGAP35, TNFRSF10A, FARS2, BMP2K, AIG1, KIF13B, PDE8A, WDR4, PCED1B, SMARCA4, IGF1R, PAN3, PARD3B, CSNK2A2, IPO9, RNF138, BCOR,
NFIA, ESCO1, EPC1, EPS15, TNRC6C, SLC2A3, PRKCB, DHCR7, NSMCE2, MYO3B, TCF20, SNX10, IKBKB, FAM174B, CD58, GPCPD1, N4BP2L2, FLVCR1, DENND5B, CUL5, ESYT2, PPP2R5C, NFATC3, GDF15, ELAPOR2,
MAML2, FRYL, MRPL52, ZNF800, OSBPL6, TPM3, RNF216, DGCR2, VAV1, SMAP2, CMIP, PABPC4, PPP1R9B, BABAM2, CNOT10, BMS1, WAPL, LSM8, RERG, CAPZB, MGAT5, SYNGAP1, LPP, CUX1, TRIM25,
KPNA6, USP48, MORC3, NUCB2, WDSUB1, MACO1, DNAH14, ALKBH5, IGF2BP3, TNIK, CNTNAP2, SPG7, DOCK1, ACVR1, THOC2, PHF21A, SREBF1, ARL15, CACUL1, LDLR, FLNA, METAP1, LRRC4B, PHTF2, HNRNPA1,
SORBS1, HMG20A, RACK1, PPA2, GATA3, SSH1, CARS2, ANAPC5, KIF20B, PNPLA8, YJU2B, NSD2, RICTOR, CSNK1A1, LYRM4, RAB22A, FAM193A, TPST2, IFNAR2, DCAF6, MARK4, ZNF609, MPP2, ABHD18, ANKRD11,
NCOA3, AFG1L, GSK3B, DIDO1, DCAF16, SLC39A9, KMT2D, RPL10A, WDR76, COG6, UBE2R2, KDM2B, HIVEP1, NR6A1, ETFA, MTDH, LRRC61, NUFIP2, DCTN2, TMEM184C, E2F3, PIK3CA, BRIP1, ESRRB, CDH12,
CTSB, DNAJB1, PATJ, MED13, HMGB1, LOC112694756, DYM, SFSWAP, ECI1, INO80, SESN1, KIF2A, PRKACB, POU2F1, TAB2, IRF2BPL, IL17RA, UNK, TAOK3, GBE1, SINHCAF, PDIA4, WDR59, KIAA0319L, CTSS,
ENO1, ASPH, EXOC6, USP12, DHRS3, ARHGAP15, RBM14-RBM4, ABCC4, QKI, ANP32A, FAM13A, KANSL3, SULF2, EZH1, RAPGEF2, ZKSCAN1, PWWP2A, SF3A3, TFRC, SQLE, HELZ, NAA15, NRP1, UBE2H, CD55,
CLIC1, LARP1, SLC7A11, ZNRF1, CCDC6, PITX1, GPBP1L1, KRT8, MPZ, CMBL, SF3B3, WARS1, MKNK2, SLC38A6, MAP3K4, MCM4, ARMH3, EGLN3, DAPK1, DARS1, PKD1, POLG2, KSR1, RPL7, RSRP1,
GRIN2D, MDM2, USP47, GOT2, PARD6B, SCCPDH, ESR1, GTF2IRD1, HBG2, CELF1, ADD1, PLEKHA8, RB1, GNAS, VPS13B, PRKCA, RPL23A, AGPAT3, FZR1, PPP1R10, KRT19, WWC2, ST3GAL2, RPS29, ADGRB3,
PROS1, GRAMD1A, IGSF1, ZMYM4, ANP32B, SCMH1, WDFY3, SACK1A, LMAN1, TMSB10, PHIP, UQCRH, CYRIB, TRIB2, LNPEP, FNDC3B, BSG, FAM222B, RNASE3, TGFB1, IMMP1L, SIL1, KIAA2013, PARD3, RPS8,
KLHDC3, RSL1D1, HBG1, RPL37, P2RX1, PRR16, KIF21A, SRRM1, SERGEF, PKM, ZNF124, APPBP2, TMEM87A, INVS, BAZ2A, UBR3, BCR, NRXN3, ARID1A, ZNF644, VIRMA, SMG9, DSCAM, PNISR, DCAF7,
TRAM1, SAMD8, SMYD4, ORAI2, PHF14, DENND5A, VPS41, RPL19, UBE2E1, ITCH, LYN, B2M, SND1, CTCF, SGMS1, FXR2, TBC1D5, FOXJ3, CD53, RAB10, PCSK6, THRB, SCYL2, MOB1B, MICU1,
FBXO46, TFG, IDH2, TUT4, ZYG11A, PICALM, FLNC, ACOT7, ASH1L, DCP1A, TMEM156, PGPEP1, RPL35A, RABL6, EPRS1, EIF3H, SLC35G2, PLOD3, TMCO1, ARFGEF1, TRNAU1AP, FN1, WDR26, ANK3, ATF5,
CMC4, SAMD4A, SDCCAG8, DNPEP, RTL10, SETD5, DDOST, PLAGL1, PIEZO1, TRIM37, MBTPS1, KDM5B, LRBA, SEC31A, USP36, GSTCD, SSH2, MAP7, GCLC, RPS28, TUSC3, PABPC1, NUMB, SART3

Down-regulated or lower (499):
AAK1, ABCA7, ABL2, ACACA, ACBD6, ACLY, ACSL3, ACTN4, ACTR3, ADARB1, ADGRV1, AFDN, AFF1, AGAP1, AGO3, AK2, AKR1A1, ALDH1A2, ANK1, ANKIB1, ANKRD27, ANTXR2, ANXA7, AP3B1, AP3S1,
ARF4, ARHGAP21, ARHGAP6, ARID3A, ARIH1, ARL8B, ASCC3, ASPM, ATAD2, ATG13, ATP2A2, ATP2C1, ATP5F1B, ATP6V0E1, ATXN2, ATXN7L1, BACH2, BAZ1A, BCL2L1, BDP1, BICRAL, BIRC6, BRAF, BRCA1, BRI3BP,
BUB1, BZW2, C2CD5, CAB39, CAMKMT, CAP1, CAPN2, CAPRIN1, CARD11, CCDC138, CCDC18, CD44, CDC14A, CDC25C, CDK6, CENPF, CENPP, CEP152, CEP170, CEP350, CERS6, CERT1, CFAP299, CHCHD2, CHCHD3,
CHD4, CHD9, CHORDC1, CLASRP, CLTC, CLTCL1, CMTM4, CNOT1, COG5, COMMD10, COPA, CORO1C, CPPED1, CR1L, CSMD1, CSPP1, CTBP2, CTDSPL2, CTNNA1, CTNNB1, CUL3, CWC27, DAAM1, DCAF10, DCHS2,
DCTN5, DDI2, DDX56, DDX6, DEAF1, DFFA, DGCR8, DHDDS, DHX15, DIAPH1, DIS3, DLGAP4, DNAJC11, DNAJC2, DROSHA, DST, EEF2, EEF2K, EFTUD2, EHBP1, EIF2B3, EIF3A, ELOVL6, ELP2, EMSY,
ENKUR, ENOX2, EP300, EPB41, EPC2, ERI2, EXT1, EZR, FAF1, FAM171A1, FAM20B, FANCI, FARP2, FASN, FBXO34, FDPS, FER, FGF13, FHIT, FKBP5, FLNB, FNBP4, FNDC3A, FYCO1, GABPB2,
GABRG3, GALNT1, GALNT5, GEN1, GLG1, GLUL, GMCL1, GNB1, GNGT1, GOLGA3, GON4L, GOSR1, GRB2, GYS1, H2BC11, H2BC8, HECTD1, HLCS, HNRNPF, HNRNPM, HNRNPU, HP1BP3, HPRT1, HPS1, IARS1,
IFT25, IGF2BP1, INTS7, IQGAP1, ITFG1, ITGAV, ITPR1, JAK2, JARID2, KANSL1, KAT6A, KATNA1, KATNIP, KDM1B, KDM5A, KHSRP, KIDINS220, KIF2C, KIF4A, KLHDC10, KLHDC4, KMT2A, KNTC1, LARS2, LBR,
LIMS1, LNPK, LONP2, LRP12, LRRC69, LRRC8B, LRRFIP1, LSG1, LTBP1, LUC7L, MACF1, MARCHF3, MARCHF6, MARK3, MAST2, MBD5, MBNL1, MCAM, MCM9, MCU, MED12, MED27, METTL16, MFN2, MKI67,
MKLN1, MLLT10, MLXIP, MOB3B, MRPL13, MRPL3, MRPS18B, MRPS21, MTFR1, MTHFD1L, MTIF2, MTMR3, MTMR9, MUSK, MYH9, MYO18B, MYSM1, NAA25, NAPEPLD, NAV1, NBAS, NCAM2, NCAPD2, NCK1, NCLN,
NCOA2, NEDD4L, NEMF, NFATC2, NKTR, NMU, NOL4L, NPC1, NPTN, NQO2, NR3C1, NSD1, NT5C3A, NUBPL, NUDT5, NUP155, NUP214, NUSAP1, OGA, OGT, OIP5, OPA3, ORC5, OXNAD1, OXR1,
P4HB, PACSIN2, PAFAH1B1, PANK3, PARN, PCDH9, PCM1, PCMT1, PCYT1A, PDPR, PDZD8, PELI1, PFKFB4, PHACTR4, PIK3C2A, PIK3CB, PIP5K1B, PKN2, PKP4, PLCB1, PLCL1, PLEKHB2, PMEPA1, POLA1, POLE2,
POLH, POLR1A, POLR2A, POLR3C, PPM1F, PPP2R2A, PPP2R5A, PPP2R5E, PPP4R3A, PPP6R2, PPP6R3, PRELID2, PRKX, PRMT3, PROC, PRRC2C, PSMA1, PSMB7, PSMD11, PSMD5, PTGES3, PTH2R, PTK2B, PTPN2, PTPN7,
PTPRS, PTRH2, PUM1, PUM2, QSER1, R3HDM1, RAB11FIP1, RBL1, RBM15, RC3H1, RC3H2, RDX, RELN, REV1, REV3L, RHOA, RHOH, RHOT1, RHPN2, RIC1, RIPOR3, RMND5B, RNF10, RNF121, RNF38,
RNF4, RNF8, RNGTT, RORA, RPAP2, RPL30, RPRD1B, RPS18, RPS2, RPS3, RPS5, RPS6, RPSA, RRM1, RSF1, RUSC2, S100PBP, SACS, SAMSN1, SCAF1, SCARB1, SCFD2, SDHB, SEC24A, SEC24D,
SECISBP2L, SEH1L, SENP5, SENP6, SH2B3, SKI, SKIC3, SLC25A15, SLC25A2, SLC25A21, SLC25A37, SLC30A5, SLC30A6, SLC33A1, SLC39A11, SLC6A6, SLC7A6, SMURF1, SMYD3, SNRNP40, SNRNP70, SNRPB, SNRPD2, SON, SPG11,
SPTB, SPTBN1, SRPK2, SRSF4, ST3GAL3, ST6GAL1, ST7L, STAT3, STAT5B, STIL, STIM1, STRBP, SUPT3H, SUSD1, SUSD6, SZRD1, TAF1, TAF15, TAF1B, TAF2, TANGO6, TASOR2, TBC1D14, TBC1D22A, TBC1D32,
TBC1D8, TBL1XR1, TBX18, TENT2, TFCP2, THEM4, TMEM131, TMEM131L, TMEM248, TMEM63B, TMOD3, TNFAIP8, TNPO1, TNPO3, TOPBP1, TPX2, TRAK1, TRAP1, TRAPPC10, TRAPPC9, TRIM27, TRIM33, TRIM44, TRIP12, TRPM7,
TSLIG1, TSPAN5, TTI1, TUBB, TXNL4A, TYW1, UBE2D2, UBR5, UNC13B, USP24, USP34, USP9X, VEPH1, VMP1, VPS13A, VPS54, VRK1, VTI1A, WDR27, WDR33, WDR44, WDR7, WDR70, WWOX, WWP1,
XPO1, XRCC6, XRN1, YARS1, YES1, YWHAZ, ZBTB20, ZBTB38, ZBTB44, ZCCHC10, ZCCHC17, ZCCHC7, ZDHHC17, ZDHHC20, ZEB2, ZFPM2, ZFYVE9, ZHX3, ZMYND8, ZNF280D, ZNF367, ZNF562, ZNF782, ZRANB2

Set: K562 INO-1001 10UM 24H
